Gene list: NEK4 knockdown 96h MCF7
Species: Homo sapiens
Database: Enrichr library L1000 Kinase and GPCR Perturbations
Set type: genes differentially expressed after knockdown, knockout, mutation or overexpression of the named gene
Resource: https://clue.io/

Up-regulated or higher (300):
AANAT, ACKR5, ACVR1B, ADGRG3, ADPRH, AFF2, AGFG2, AGRP, ALPG, ANKRD40, APBB1, ARFGEF2, ARPIN, ARSD, ATPAF2, ATXN2L, ATXN8OS, AVPR1A, BAZ2A, BCL9, BMP10, BMPR1B, BRD7P3, BTN1A1, BTN2A2,
BTRC, C14ORF56, C2CD3, C3orf18, C5AR2, CAB39L, CACNA1E, CAPN11, CARD14, CASS4, CCDC87, CCDC9, CCDC93, CCKAR, CCR4, CDK16, CEACAM4, CELF3, CEP135, CHRNB4, CHST8, CIC, CLSTN3, CNPY4, COX6C,
CPSF7, CRHR1, CRYBA1, CSHL1, CSN2, CTAGE11P, CTCF, CYSLTR1, DDR1-DT, DEPDC5, DHX35, DIO3, DISC1, DLG4, DMPK, DMWD, DNASE2B, DRD2, DRD3, DSTYK, EFCC1, EFR3B, EIF1B, EIF4A1, ELMO3,
EPM2A, EPN3, ERICH1, ERP29, ESRRA, ESS2, ETV3, FCGR1A, FEM1B, FKRP, FN3K, FNDC8, FOXC2, FRAT1, FSCN2, FSHB, FSTL4, FTL, FUT7, GABRQ, GAS8-AS1, GBX1, GDF11, GH1, GH2,
GHRHR, GIPR, GNAT1, GOLGA6A, GPR107, GPR4, GPR63, GRIA4, GTPBP1, GUCY1A2, H2AC15, H2BC13, H3C1, HAND2, HCRTR2, HEXA-AS1, HIF3A, HRH2, HSD17B14, HSP90AA1, HTR5A, IL5RA, IMPG1, INF2, INO80B,
IRF5, JAK3, JMJD6, KCNC2, KCNC4, KCNG1, KCNH4, KCNJ5, KCTD17, KDM8, KISS1, KLF17P1, KLHL35, KLKB1, KPNA1, KPNA5, LHB, LMBR1L, LOC100129648, LOC647070, LOC729164, LRRN2, LY6G6E, MAP2K7, MAPK8IP2,
MASP1, MATN4, MEAK7, MED9, MEF2D, MIER2, MOS, MR1, MTFR1, MTNR1A, MTOR, MUC3A, MYL10, MYT1, NACA, NACA4P, NCLN, NCOR2, NELFA, NEUROG3, NFASC, NFATC4, NFE2L2, NFRKB, NGDN,
NHLH2, NKX2-5, NOS1, NPC1L1, NPHP1, NPHP4, NPVF, NR6A1, NTN3, NUDT7, OBP2A, OGFR, OPRK1, OR10H2, OR1F2P, OR2F1, OR2J2, OR7C1, OTUD4, PARP11, PCDHA10, PDE4A, PDIA2, PHF8, PIK3C3,
PIK3CD, PIK3R4, PIWIL2, PKDREJ, PLA2R1, PLEKHA6, PLSCR2, PMFBP1, POLR2A, POMC, POMP, POMT2, POU2F2, POU6F1, PPY2P, PSMB1, PTPN9, PVT1, RAB40A, RAB7A, RABEP2, RANBP10, RANBP3, RARB, RASGRP2,
RBM26, RBMXL2, RCVRN, RGS12, RHOC, RNF122, RPL13A, RPL18, RPL24, RPL3, RPL7, RPS14, RPS2P45, RPS3A, RPS7, RSAD1, S1PR2, SCN2B, SF1, SHOX, SIGLEC8, SIK2, SLC2A4, SLC38A7, SLC4A5,
SMAD6, SMARCD1, SMG6, SNIP1, SP3P, SPATA2, SPIN2A, SSX7, STRN4, SUPT6H, SUPT7L, SYT12, SZT2, TACR1, TAS2R4, TAS2R7, TBC1D17, TBKBP1, TEF, TEX11, TFE3, TMEM212, TMEM74B, TNFRSF13B, TNR,
TPT1, TRIM62, TRIM68, TRPC2, TRPC3, TRPV5, TSHZ2, UBXN1, USB1, USP19, VAC14, VDAC1, VWA7, XAB2, XCR1, XRCC1, YTHDC1, YY2, ZBP1, ZNF154, ZNF224, ZNF276, ZNF335, ZNF549, ZNF574

Down-regulated or lower (300):
ABRAXAS2, ACTR2, ADAM18, ADAM20, ADAMTS12, ADCK2, ADCY10, ADH6, AGK, ALOX12B, ALOXE3, AMELY, ANKS1B, APBB2, ARL3, ARSF, ASH1L, ASIC2, AZGP1P1, BBIP1, BFSP2, BLZF1, BPHL, BTC, BTNL2,
BUD31, C10orf95, C22orf31, CACNA2D1, CACNG5, CAMKK2, CAMKMT, CASP5, CASZ1, CATSPERZ, CBL, CCDC144A, CCDC40, CD5, CDH20, CDH9, CDK5RAP2, CDKL5, CEMP1, CFAP46, CGREF1, CHRM2, CHRNB3, CLUL1, CMKLR1,
CNDP2, CNGB3, CNKSR2, CNTNAP3B, COA7, COG2, COLQ, COPS6, COX11, CRHR2, CRYAA, CRYBB2, CUL3, CYB561, CYP20A1, DCAKD, DGCR6L, DIAPH2-AS1, DKFZP434A062, DLGAP1, DLGAP2, DNAH9, DNAJC22, DOC2B, DRP2,
DTX2P1-UPK3BP1-PMS2P11, DUS2, DUS4L, DUSP26, DVL3, E2F2, ECH1, EIF2D, EIF3E, ENOPH1, EPO, EPRS1, FAM13C, FAM20B, FAM224A, FBXO4, FETUB, FMO6P, FRAS1, FRMD8, FSHR, FZD8, GAD2, GALK2, GAN,
GJA8, GLP1R, GP6, GPLD1, GRIN2B, GRM7, GSTT4, GUCA1B, H4C13, HBB, HBBP1, HCRTR1, HERC2P3, HNF4A, HPSE2, HS3ST3B1, ID2B, IDI2-AS1, IFNA16, IFNA7, IGHA1, IGHG1, IL1RAPL2, IMPG2, INVS,
IQSEC2, IRGC, IRS4, JPT2, JTB, KATNB1, KAZALD1, KIAA0319, KIR2DS3, KMT2D, KRT84, KRT9, KRTAP1-3, KRTAP9-9, L2HGDH, LBX1, LDB3, LGALS13, LILRA1, LILRA3, LILRA6, LOC100505960, LOC400084, LOC57399, LRP6,
LRRC19, LRRC61, LRTM1, MAGEL2, MAGOH2P, MCF2, MECOM, MED8, MFAP3, MIA2, MIIP, MKRN2, MKRN7P, MRPL20, MVK, MYH13, NCR1, NDUFAF5, NKX2-8, NOP14-AS1, NPDC1, NR2E3, NR2F6, NRIP1, NSUN7,
NUDT6, OCEL1, OCLM, OCM2, OGG1, OLAH, ONECUT1, OPRM1, OR10H1, OR12D3, OR2S2, OR6A2, OTUD7B, PAPOLB, PAX3, PBOV1, PCBD1, PCCA, PCDH11X, PCDH11Y, PCDHA2, PCDHB12, PCDHGA1, PDPK1, PHLDB1,
PKD2L2, PKLR, PLA2G12A, PLA2G3, PLAAT2, PMS2P3, POU4F2, PPARA, PPEF2, PPIF, PRAMEF11, PRDM1, PREX2, PRKAA2, PRORP, PRR3, PSPN, PTGDR2, PTGER3, PURG, RAPSN, RARS2, RASSF8, RBMY2FP, RFPL1S,
RHO, RNASEL, ROS1, RPAIN, RPL11, RPL36AL, RPL4, RPN1, RPS6, RS1, RXRG, S100A5, SAP30BP, SEC22B, SEMA6B, SGK2, SHQ1, SIRT3, SLC13A3, SLC25A30, SLC34A1, SLC5A12, SLC5A2, SLC5A5, SNX6,
SOX1, SPAM1, STAMBP, STYK1, SYT2, TACO1, TACR3, TAF1B, TBCCD1, TBCD, TBL1Y, TCF12, TCP10L, TEDAR, TEX13A, TLR8, TLX3, TNIP3, TRAK2, TREX2, TRIM25, TSPY1, TSSK1B, TTC1, TTC22,
TTTY2, TUBA1B, TUBGCP2, UBE2L3, USH2A, USP49, VIPR2, VPS16, VPS26C, WDR4, WNT8B, XIST, ZFP30, ZIC4, ZKSCAN5, ZMYM4, ZNF214, ZNF235, ZNF250, ZNF3, ZNF355P, ZNF440, ZNF471, ZNF484, ZNRF4
